Organism: Homo sapiens
Source: ChEA3 benchmark signatures
Content: genes that go down after a single transcription factor is knocked out, knocked down or overexpressed (GEO study)

Genes (177):
ABCB11, ABCD2, ABCE1, ABCG5, ABCG8, ABHD10, ACBD4, ACSM3, ADI1, ADIPOR2, ADRB3, AFG2B, ALDH3A2, AMOTL2, ANAPC5, APOB, AR, ARHGEF16, ARSK, ASNS, BAZ2A, BEND7, BID, BIK, BMP6,
CAMK1D, CAPN3, CAVIN2, CCL5, CD79B, CDCP1, CDPF1, CELA1, CFD, CHD3, CHP1, CLCN2, CLDN5, CLEC7A, CMTM8, CNMD, COL5A3, COPA, COQ9, CRYBG3, CSAD, CTSL, CXCL13, CYP1A2, CYP26B1,
DACT1, DBP, DCUN1D4, DDIT3, DGKQ, DMBT1, DPYS, DUSP6, EGLN3, EGR1, EIF4G1, ELOVL3, ERCC6, FBXO21, FCMR, FIGN, FITM1, FKBP4, FLVCR2, FNBP4, FOXA2, FOXQ1, FST, G0S2, GADD45G,
GOLM2, GPAT2, GPRASP3, HABP4, HAUS2, HGD, HSD17B6, HSD3B2, HSPA1A, HSPA1B, ID4, IFT122, ILDR2, INO80, IRAK4, IVD, KIF1B, KLHL42, KYAT1, LIPG, LMTK1, LRAT, LRIT1, LRIT2, LRP6,
LRRC39, MAFB, MAOA, MGST1, MIA3, MN1, MNDA, MYC, NAT8, NIT1, NLRC5, NPR2, NR1I3, NR4A1, NRBP2, OCIAD2, OLIG1, PCMTD1, PCNP, PCNX4, PCP4L1, PCTP, PDE8A, PEX11A, PEX19,
PHLDA1, PLA1A, PLA2G4B, PLEKHB1, PLK3, PORCN, PPARA, PPARG, PPAT, PPM1K, PRDX2, PRMT6, PROCA1, PROX1, RASSF8, RERG, RETSAT, RFC1, RNF186, RTN4RL1, RUNDC3B, S1PR1, SEC14L4, SEC22C, SERPINE2,
SETD4, SGK2, SLAMF8, SLC35A5, SLC38A2, SNAPC1, SORD, STK38L, SUSD4, TAFA5, TBL1X, TEF, TENM3, TMEM51, TNS2, TOX, TTC38, TTC6, TWIST1, VGLL4, VLDLR, VNN1, VPS13B, WNK1, ZBED6,
ZBTB48, ZC3H13

Experiment: NR1I2 KO HUMAN GSE55746 CREEDSID GENE 2903 DOWN
